Soluble Proteins In The Brains Of WT Mice PMID31138642
Mus musculus, Enrichr library HDSigDB Mouse 2021

Study: PMID:31138642
Set type: gene signatures collected for Huntington's disease research
Resource: https://www.hdinhd.org/

Genes (52):
Osbp2, Hook1, Ddr1, Klhl3, Rnf123, Rnf20, Nup210, Ttpal, Cept1, Tmem63c, Abcc3, Tbcel, Hopx, Cc2d1b, Clgn, Arsg, Prmt3, Ppp1r3g, Ccar1, Ebag9, Rims3, Otof, Ylpm1, Mvd, Prph,
Zc3h15, Rin1, Rabif, Napepld, Mtmr3, Creld2, Atg4c, Stx2, Shd, Htra1, Pigs, Nrip3, Smpd2, Cacnb1, Ift122, Ranbp10, Xpo4, Erbin, Coa4, Hspg2, Rbsn, Impdh1, Trappc2b, Gigyf2, Hmgn1,
Dnajb14, Akap9
